Set: ATP13A2
Species: Homo sapiens
Database: Harmonizome dataset LINCS L1000 CMAP CRISPR Knockout Consensus Signatures
Description: ATPase type 13A2. This gene encodes a member of the P5 subfamily of ATPases which transports inorganic cations as well as other substrates. Mutations in this gene are associated with Kufor-Rakeb syndrome (KRS), also referred to as Parkinson disease 9. Multiple transcript variants encoding different isoforms have been found for this gene.[provided by RefSeq, Nov 2008] (NCBI Entrez Gene Database, 23400)
Link: https://ncbi.nlm.nih.gov/gene/23400
Set type: gene perturbation
Association: gene-gene associations by differential expression of gene A following perturbation of gene B
Measurement: gene expression by L1000 assay

Increased expression (248):
HSPB1, CYP1B1, EMX2, PROM1, SERPINF1, SLC5A6, VTCN1, KRT19, HERPUD1, LPAR6, EVI2A, TPSAB1, STEAP1, PCP4, COMMD8, TMEM158, RPA3, SLC15A2, TXNDC9, RGS10, ENC1, KCTD12, RAMP1, SCGB2A1, PPP2R3C,
BTK, TFPI, APOD, HS2ST1, TMEM14B, WFDC2, ADAM9, CDC42EP3, ITGAE, AKR7A2, EAF2, TNNT1, ZBTB18, SEC23A, CETN2, PLCB1, ANPEP, IPO13, RNASE6, CAPZA2, SAMSN1, DPYSL2, CSTA, LTF, AZF1,
MAD2L1, TXNIP, CCL20, NPC2, PEG3, LCN2, DCK, LYZ, CXCL12, ESR1, PDGFC, MRPL13, H1-2, IDH2, CEL, GTF2H5, SELENOF, COPS7A, MYB, SNRPG, MDK, KRAS, DEPTOR, ABI1, DOK5,
CTSH, AKR1C3, PLEKHF2, SMURF2, DPYD, C1D, RARRES1, MPC2, LEPR, ADH1B, GSTO1, THBS1, CD48, ABCD3, APOC2, CFI, CEMIP, LSM2, EFHC2, BAG2, CTBS, AHR, LY86, NINJ2, PLPPR1,
S100A9, TCEAL1, CEP15, ATF1, ORC4, EAPP, NPM3, CRIPT, NIPSNAP2, EIF4E2, IL1R1, ZNF226, ACSL4, PEX2, GABRP, IL33, UBE2E3, PHTF2, HEBP2, PCSK1N, NME5, PTGS2, MLF1, TBC1D9, GNG10,
CYBA, ITGB3BP, SGMS1, COPS4, RBX1, VCAN, PRG2, LSP1, PTK2B, CD86, H2AC8, OSBPL8, CRLF1, PHYH, PID1, FBXO3, SPOCK1, CDK1, HTRA1, PPP3CB, SUMO1, PLPP3, FCGR2B, ARL3, SOCS5,
METTL5, CLEC2B, RBM3, SKAP2, GOLT1B, ZNF124, NPTX2, SDHAF3, HMGN4, TLR1, LRRC40, KLF10, AKR1C2, HOXA10, MAN1A1, PPIC, EREG, ATP2B1, SSX2IP, SUB1, DCAF6, C1orf174, FCER1A, CDC42, DES,
H2BC12, PRDX3, GALNT1, NT5E, LXN, MSMB, APOC1, RNPS1, NSL1, IL7, TSPAN6, RAB11FIP2, EBAG9, ALB, DEF8, NQO1, CRABP2, MDFIC, SCN3A, CCDC85B, HMGB2, COXFA4, RNASE2, HPGDS, AKR1C1,
PRPS2, CRYL1, CBX3, PEG10, HSPA14, PLN, GPN1, FASTKD3, VASP, ASRGL1, HMGCR, ZNF277, MED21, UGCG, ZNF467, PPP1R2, POLB, MYL12B, HSF2, SVIL, GUCY1B1, ASGR2, SUMO3, EYA2, GTF2A2,
GLUD1, DSCC1, ATF2, AZI2, PAK1IP1, NDP, MUC16, RECQL, BCL2A1, ANKRD46, SINHCAF, TBPL1, TIPRL, MANSC1, MS4A6A, ZCCHC10, CASP4, RHOB, DCXR, PLAAT4, APOBEC3G, ADH5, TP53TG1

Decreased expression (249):
ADO, DNAJA3, CA2, BMP2, CHAC1, EGR2, PXDN, KRT17, AQP3, SERPINB4, SPRR2B, SERPINB5, SFN, TSPAN8, CCL4, SPRR1B, KRT16, KRT6A, LGALS3BP, DDX21, KRT14, LY6D, RET, MTUS1, SLC4A4,
EIF2S3, DSG3, AUTS2, UCHL1, IRS2, GNAS, RUNX3, IFI27, LRRFIP1, PLAAT3, RGS5, REEP1, NTRK2, SERPINB3, KRT1, PI3, AKR1B10, SLC2A1, ANOS1, MMP1, SOX11, WARS1, SPRR1A, FA2H, STIP1,
MX1, SERPINI1, PCDH9, ABLIM1, CDC37, EPHA2, CCL18, LAMP3, GAL, LRRN3, CEACAM5, AKAP12, MMP12, HSPA1A, TLE4, MCAM, PRDX2, STC2, PCSK5, TAP1, ADGRG2, COL9A3, RELB, MACF1, DOCK9,
OLFML2A, IGSF3, MAGEA3, CXCL14, RHOF, SLC7A5, CBS, RETREG1, CD81, DEFB4A, TCTA, S100A7, NEAT1, CALML3, CRCT1, GANAB, CXADR, RBMS1, LIMCH1, SPRR3, GOLGA8A, LYPD3, CYP26B1, TRIM36, BRD4,
BST2, PAN2, ACADVL, TJP2, HSPB8, RBM34, ITGA6, PBX3, CPS1, NLRP2, EPB41L3, LAMB3, RHCG, IVL, PKD1P1, DUSP4, GALNT7, KLF6, PACSIN2, CDA, JMJD6, CHST11, LRP4, ANKLE2, USP47,
SEMA6A, SNHG14, DYNC1H1, VCL, ENTPD4, ASAP1, PRSS3, GSTP1, ABCC1, TENT5A, ASS1, OAS3, KRT6B, EZR, LEPROTL1, RRBP1, NPIPA1, ACOT7, CENPE, GPC4, CTSL, MVP, SLC7A1, MAST4, KLF5,
SEMA3B, PFKP, KLK10, IL32, MSN, EEF1A2, PWWP3A, SPINK5, COL6A1, SEPTIN8, DDX17, DUSP7, IL36G, TPP1, ARFIP2, MSL1, PTPRE, ANKRD11, NR4A2, GSPT2, NTS, GSN, AKAP8, IL1RN, AP3D1,
KLK13, DSC2, PIM1, ITPR3, PIK3CD, GPC3, FAM50A, XPO7, PTCH1, MTCL1, NES, NAP1L4, NARS1, TPD52, PRPF19, MAPKAPK2, ATP5F1B, PTHLH, CHGB, HSPA9, CALML5, PPFIBP2, NDRG4, ETS2, CLCA2,
CALCA, RRP12, ATF4, SPOCK2, RPS4Y1, ACKR3, CST1, IER2, MAN2A1, CCDC68, TM4SF4, CEMIP2, TWIST1, KIF13B, CDIPT, FAM120A, FABP5, GPD1L, LARP1, IARS1, CEACAM6, BHLHE41, GPR171, PSAT1, ECPAS,
ATP9A, L1CAM, PTPRZ1, PDZK1IP1, PDLIM1, SERPINB9, EIF5B, DSG1, HNRNPA2B1, MGLL, PDZD2, JAK1, FNBP4, GNA11, HNRNPAB, HMOX1, CTSA, CDH17, LONP1, CDK5RAP3, FARSA, ADGRE5, TNFRSF10B, TMEM259
